Organism: Mus musculus
Source: Enrichr library SysMyo Muscle Gene Sets
Set type: genes differentially expressed in disease samples or models against controls
Resource: http://sys-myo.rhcloud.com/

Up-regulated or higher (89):
- 2310015A10Rik (RIKEN cDNA 2310015A10 gene)
- 2610203C22Rik (RIKEN cDNA 2610203C22 gene)
- 4930509E16Rik (RIKEN cDNA 4930509E16 gene)
- 5830454E08Rik (RIKEN cDNA 5830454E08 gene)
- 9030619P08Rik (RIKEN cDNA 9030619P08 gene)
- A730011C13Rik (RIKEN cDNA A730011C13 gene)
- AA914427 (EST AA914427)
- Acvr2b (activin receptor IIB)
- Airim (AFG2 interacting ribosome maturation factor)
- Akap11 (A kinase anchor protein 11)
- Alyref (Aly/REF export factor)
- Arfgap2 (ARF GTPase activating protein 2)
- Arrdc3 (arrestin domain containing 3)
- Asxl3 (ASXL transcriptional regulator 3)
- B230303O12Rik (RIKEN cDNA B230303O12 gene)
- B3galnt2 (UDP-GalNAc:betaGlcNAc beta 1,3-galactosaminyltransferase, polypeptide 2)
- Bbof1 (basal body orientation factor 1)
- Bmal1 (basic helix-loop-helix ARNT like 1)
- C030034I22Rik (RIKEN cDNA C030034I22 gene)
- Cep44 (centrosomal protein 44)
- Cog5 (component of oligomeric golgi complex 5)
- Col19a1 (collagen, type XIX, alpha 1)
- Cpne2 (copine II)
- Crot (carnitine O-octanoyltransferase)
- Crtc3 (CREB regulated transcription coactivator 3)
- Ctnnbip1 (catenin beta interacting protein 1)
- Dcaf11 (DDB1 and CUL4 associated factor 11)
- Ddit4l (DNA-damage-inducible transcript 4-like)
- Ddx23 (DEAD box helicase 23)
- Dtd2 (D-tyrosyl-tRNA deacylase 2)
- Dtwd2 (DTW domain containing 2)
- Eda2r (ectodysplasin A2 receptor)
- Eml5 (echinoderm microtubule associated protein like 5)
- Esco1 (establishment of sister chromatid cohesion N-acetyltransferase 1)
- Gdnf (glial cell line derived neurotrophic factor)
- Gfod2 (glucose-fructose oxidoreductase domain containing 2)
- Gprin3 (GPRIN family member 3)
- Grem2 (gremlin 2, DAN family BMP antagonist)
- Gtpbp10 (GTP-binding protein 10 (putative))
- Hook1 (hook microtubule tethering protein 1)
- Hoxd3os1 (homeobox D3, opposite strand 1)
- Igfbp5 (insulin-like growth factor binding protein 5)
- Il12rb2 (interleukin 12 receptor, beta 2)
- Ing2 (inhibitor of growth family, member 2)
- Klf15 (Kruppel-like transcription factor 15)
- Klhdc8b (kelch domain containing 8B)
- Map4k3 (mitogen-activated protein kinase kinase kinase kinase 3)
- Mapre3 (microtubule-associated protein, RP/EB family, member 3)
- Mast4 (microtubule associated serine/threonine kinase family member 4)
- Mlxip (MLX interacting protein)
- Mrln (myoregulin)
- Neat1 (nuclear paraspeckle assembly transcript 1 (non-protein coding))
- Noxred1 (NADP+ dependent oxidoreductase domain containing 1)
- Nppc (natriuretic peptide type C)
- Pde4b (phosphodiesterase 4B, cAMP specific)
- Pdpr (pyruvate dehydrogenase phosphatase regulatory subunit)
- Phxr4 (per-hexamer repeat gene 4)
- Plekhh1 (pleckstrin homology, MyTH4 and FERM domain containing H1)
- Polr1b (polymerase (RNA) I polypeptide B)
- Pou6f1 (POU domain, class 6, transcription factor 1)
- Ppp1r3d (protein phosphatase 1, regulatory subunit 3D)
- Prkce (protein kinase C, epsilon)
- Rapgef5 (Rap guanine nucleotide exchange factor (GEF) 5)
- Rarres1 (retinoic acid receptor responder (tazarotene induced) 1)
- Rnf170 (ring finger protein 170)
- RP23-370A2.7
- Rpl9 (ribosomal protein L9)
- Rsrp1 (arginine/serine rich protein 1)
- Scart2 (scavenger receptor family member expressed on T cells 2)
- Selenoo (selenoprotein O)
- Slc23a3 (solute carrier family 23 (nucleobase transporters), member 3)
- Slc25a42 (solute carrier family 25, member 42)
- Spopl (speckle-type BTB/POZ protein-like)
- Tdrd3 (tudor domain containing 3)
- Teddm2 (transmembrane epididymal family member 2)
- Tekt1 (tektin 1)
- Tnfrsf25 (tumor necrosis factor receptor superfamily, member 25)
- Trp53 (transformation related protein 53)
- Trp53i11 (transformation related protein 53 inducible protein 11)
- Trp53rka (transformation related protein 53 regulating kinase A)
- Trub2 (TruB pseudouridine (psi) synthase family member 2)
- Vcf1 (VCP nuclear cofactor family member 1)
- Vldlr (very low density lipoprotein receptor)
- Vmp1 (vacuole membrane protein 1)
- Wnt11 (WNT family member 11)
- Wnt4 (WNT family member 4)
- Wnt5a (WNT family member 5A)
- Zfp709 (zinc finger protein 709)
- Zfp874b (zinc finger protein 874b)

Set: MGS1371 Murine male age12wk tib anterior post glycerol injection day21 v day3 GSE45577
Study: GSE45577
